CRCGN014_HEPG2_24H:M08
Homo sapiens, Harmonizome dataset Carcinogenome Chemical Perturbation Carcinogenicity Signatures

roxarsone 39.8 um perturbation at 24 h in HEPG2 (Carcinogenome)

Set type: small molecule perturbation
Association: gene-small molecule perturbation associations by differential expression of gene following small molecule perturbation
Measurement: gene expression by L1000 assay

Increased expression (19):
LYN, SFTPB, NR1H2, ADRB2, DCUN1D4, E2F2, STIMATE, IKZF1, ANO1, RPP38, ADGRE5, ABCC5, NFATC4, TREM1, CIAO3, CXCL2, CHCHD7, CYCS, SATB1

Decreased expression (22):
LDHD, ZNF586, ARID5B, PCNA, ZMIZ1, GTPBP8, SLC7A5, TARBP1, PCCB, IARS2, SCAND1, HERPUD1, STUB1, MRPS2, FIS1, CDC20, RHEB, NT5DC2, TLCD3A, TLE1, PLK1, PKIG
